# AB-46-GB72_10uM

Organism: Homo sapiens
Source: Harmonizome dataset NIBR DRUG-seq U2OS MoA Box Gene Expression Profiles
Set type: drug perturbation
Association: gene-drug perturbation associations by differential expression of gene following drug perturbation
Measurement: gene expression by RNA-seq

Dose=10uM, HIV-1 inhibitor-46, N-Type Calcium Channel (Ca(v) 2.2) Blockers targeting CACNA1B (Novartis, 1144328)

Increased expression (24):
- NDUFB11 (NADH:ubiquinone oxidoreductase subunit B11)
- RPL23 (ribosomal protein L23)
- FAU (FAU ubiquitin like and ribosomal protein S30 fusion)
- PSMB3 (proteasome 20S subunit beta 3)
- YWHAB (tyrosine 3-monooxygenase/tryptophan 5-monooxygenase activation protein beta)
- S100A11 (S100 calcium binding protein A11)
- UBC (ubiquitin C)
- ANXA2 (annexin A2)
- MT2A (metallothionein 2A)
- RNF181 (ring finger protein 181)
- ADGRA1 (adhesion G protein-coupled receptor A1)
- TMSB10 (thymosin beta 10)
- ECI1 (enoyl-CoA delta isomerase 1)
- TUBA1B (tubulin alpha 1b)
- RPL19 (ribosomal protein L19)
- MT1E (metallothionein 1E)
- RPL15 (ribosomal protein L15)
- PSMA7 (proteasome 20S subunit alpha 7)
- NDUFS4 (NADH:ubiquinone oxidoreductase subunit S4)
- UPP1 (uridine phosphorylase 1)
- POLR2G (RNA polymerase II subunit G)
- RPL31 (ribosomal protein L31)
- S100A9 (S100 calcium binding protein A9)
- TXNDC17 (thioredoxin domain containing 17)

Decreased expression (17):
ATP6AP1, PPP2R1A, VCP, PCBP1, ATP6V0C, CLU, UBL4A, EEF1A2, HM13, MED10, VPS72, USP5, FKBP4, FDXR, EEF2, WDR18, CAPNS1

Link: https://pubchem.ncbi.nlm.nih.gov/compound/1144328
